LJP005 HS578T 24H-dasatinib-0.04
Homo sapiens, Enrichr library LINCS L1000 Chem Pert

Set type: genes differentially expressed after treatment with a drug or compound
Resource: https://clue.io/

Up-regulated or higher (71):
LGALS8, DNAJC12, AKR1C1, EIF1AY, SELENOP, ERP29, LOC100505650, KRT19, KCNS3, FLRT3, AKR1C3, NPY1R, COL14A1, CLDN10, TMT1A, ADIRF, TFF3, CDC50B, RPS6KA2, CYBA, HMOX1, AKR1C2, TENT5A, PTER, NEBL,
IFI27, LUM, LGALS3, PLS1, RNASET2, ZDHHC11, PTN, TFPI, ETS2, AGTR1, ITM2A, PHYH, MAN1A1, CEBPD, FOXO4, CEACAM5, MAST4, SH3YL1, SOD2, VWA5A, LDB2, SERPINA1, LPAR1, DDX3Y, ANGPTL2,
LYN, TSPAN1, CFB, CP, NNT, KRT8, TNFAIP6, CLIC5, ST6GALNAC5, SOX4, IFITM1, ALDH3A2, KDM5D, DUSP10, WASHC4, RPS4Y1, EPCAM, ABAT, IFIT1, WFDC2, CCNG2

Down-regulated or lower (28):
- CENPU (centromere protein U)
- E2F2 (E2F transcription factor 2)
- NETO2 (neuropilin and tolloid like 2)
- RHOV (ras homolog family member V)
- RGS1 (regulator of G protein signaling 1)
- LDHB (lactate dehydrogenase B)
- MICALL1 (MICAL like 1)
- RFC2 (replication factor C subunit 2)
- GADD45B (growth arrest and DNA damage inducible beta)
- MAFF (MAF bZIP transcription factor F)
- CCNA2 (cyclin A2)
- XIST (X inactive specific transcript)
- SERPINB2 (serpin family B member 2)
- CDC6 (cell division cycle 6)
- EFEMP1 (EGF-like fibulin extracellular matrix protein 1)
- COL5A1 (collagen type V alpha 1 chain)
- PRKCH (protein kinase C eta)
- EIF5A (eukaryotic translation initiation factor 5A)
- SLC7A1 (solute carrier family 7 member 1)
- TMEM255A (transmembrane protein 255A)
- JMJD6 (jumonji domain containing 6, arginine demethylase and lysine hydroxylase)
- LRRC59 (leucine rich repeat containing 59)
- TRIB3 (tribbles pseudokinase 3)
- SERPINE1 (serpin family E member 1)
- SLC16A1 (solute carrier family 16 member 1)
- POLE3 (DNA polymerase epsilon 3, accessory subunit)
- AK4 (adenylate kinase 4)
- CA2 (carbonic anhydrase 2)
